Gene list: Alteration Folding Transposon Insertion GSE137374 2
Species: Homo sapiens
Database: Enrichr library RNAseq Automatic GEO Signatures Human
Study: GSE137374
Set type: genes differentially expressed between conditions of a GEO RNA-seq study

Up-regulated or higher (250):
ABCA2, ABCA3, ABCC1, AC005943.2, ACTMAP, ADAMTS7, ADGRL1, AGRN, ALX4, ANKRD11, ANTXR1, ARF5, ARHGAP17, ARHGDIA, ARHGEF17, ARID1A, ASH2L, ASIC1, ATIC, ATN1, ATP11A, ATP13A1, ATP1A3, ATP5F1D, ATP6V0C,
ATP8A2, ATXN2L, BAG6, BANF1, BAZ2A, BCAM, BCAR1, BRD3, BSG, BTBD2, CACNA2D2, CAPN1, CAPN15, CARMIL2, CBX2, CC2D1A, CCDC85B, CCDC86, CD99, CDC42EP1, CELSR1, CELSR2, CEP170B, CIC, CKB,
CLSTN1, CNOT3, CNP, COASY, COL18A1, COL6A1, COL6A2, CPNE2, CPSF1, CREBBP, CROCC, CSK, CSNK1D, CTSD, CYB5R3, DAB2IP, DAG1, DOCK6, DOT1L, DPP7, DPYSL4, DVL3, EIF3C, ELAPOR2, EP300,
EP400, EPS15L1, FASN, FBLN1, FBRSL1, FGD1, FLNC, FSCN1, FTH1, GALNT5, GIPC1, GNB2, GPC1, GRAMD1A, GRINA, GRN, H2AX, H3C4, H4C5, HCFC1, HCLS1, HIF1AN, HIPK2, HNRNPH3, HNRNPUL1,
HNRNPUL2, HSPA5, HSPB1, HUWE1, INF2, INTS1, ITPKB, ITPR3, JUP, KIF18B, KIF1A, KLC2, KMT2B, KMT2D, KSR1, LAMA5, LENG8, LRP1, LRP5, LSR, LTBP3, LTBP4, MAP1A, MAP2, MAST2,
MDC1, MED25, MEGF8, MKNK2, MLXIP, MPG, MRC2, MRPL12, MRPL4, MSI1, MTCL2, MTND1P23, MTSS2, MYD88, NCSTN, NDUFA11, NFIC, NLGN2, NOB1, NOP53, NOTCH1, NOTCH3, NPRL3, NYNRIN, PABPC1,
PALM, PCBD1, PCED1A, PCGF2, PFN1, PIEZO1, PIK3R2, PKD1, PKN1, PLAGL2, PLEC, PLLP, PLXNA3, PLXNB2, PMVK, POM121, POU5F1, PPEF2, PPIAP22, PRKCSH, PRMT2IP, PRPF8, PRRC2A, PRRC2B, PSMC5,
PTMS, PTPRF, PTPRS, RAI1, RBP1, RIMBP3C, RPA1, RPL28, RPL8, RPS16, RPS2, RPS2P5, SAFB, SARM1, SBF1, SCAF1, SCAF4, SCRIB, SDC3, SEC16A, SELENON, SEPHS2, SEPTIN3, SETD1A, SETD1B,
SF1, SF3A1, SF3A2, SF3B4, SIPA1L3, SLC25A29, SLC25A6, SLC7A1, SLC7A5, SMARCA4, SMTN, SNRNP200, SOX12, SRCAP, SRM, SRRM2, SSBP3, STXBP1, TACC3, TANC2, TBCD, TBX1, TELO2, TENM4, TGFB1,
TIMP1, TMEM94, TNRC18, TOP1MT, TRRAP, TSC2, TSPAN14, TTC28, TTYH3, TUBA1A, TXN2, USP11, VARS1, WASF2, WASH7P, WDR13, WNK2, XAB2, ZFHX3, ZMIZ2, ZNF358, ZNF462, ZNF512B, ZNF618, ZYX

Down-regulated or lower (250):
ABHD17B, ABRACL, ACP1, ACTR3, AIMP1, ANAPC10, ANXA1, AP1AR, AP1S2, APELA, ARF4, ARFIP1, ARPC3, ASF1A, ATG3, ATL2, ATP5F1E, ATP5MK, ATP5PD, ATP6V1E1, AURKA, BCAS2, BCCIP, BPGM, BTF3L4,
C11orf58, C1D, CACYBP, CALM2, CARNMT1, CASP3, CBFB, CBX3, CCDC50, CCDC59, CCNB1, CCNC, CCT2, CD164, CDC6, CENPK, CENPQ, CEP83, CHAC2, CHPT1, CHUK, CIAO2A, CIP2A, CLGN, COA6,
COMMD8, COPB1, COQ10B, COX16, COX17, COX6C, COX7C, CRLS1, CRYZ, CWC15, CYB5B, CYCS, DARS1, DCAF13, DCPH1, DEK, DIPK2A, DNAJA1, DNAJB11, DNAJC19, EIF2S2, EIF4E, ENY2, ERH, ETFA,
FAM204A, FANCL, FAR1, FGF23, FUCA2, GDI2, GGH, GNAI3, GNG10, GNL3, GPBP1, GPN3, GTF2A2, GTF2F2, GTF2H2C_2, GTPBP4, GULP1, H2AZ1, HACD3, HAT1, HSBP1, HSP90B1, HSPA14, HSPE1, IFRD1,
ITGB3BP, JTB, KGD4, KIAA1586, LARP7, LIN28B, LIN7C, LSM3, MAGOHB, MAN1A1, MAT2B, MFSD8, MMADHC, MOB1A, MPDZ, MPHOSPH6, MRPL13, MRPL30, MRPL35, MRPL42, MRPL50, MRPS35, MSH2, MTREX, MZT1,
NACA, NDC1, NDC80, NDUFA5, NDUFAB1, NDUFAF4, NDUFB1, NDUFS4, NECTIN3, NEK7, NMU, NOC3L, NRIP1, NSA2, NUP43, OSTC, OTUD6B, P4HA1, PAQR3, PARL, PCLAF, PDCD5, PDGFRA, PDHX, PI4K2B,
PIGK, POLR2K, POP1, PRDX1, PRDX3, PRELID3B, PSMA3, PSMA4, PSMA5, PSMA6, PSMD14, PTS, RAB23, RAD51AP1, RAD54B, RBM34, RBM39, RFK, RPA3, RPE, RPL23A, RPL24, RPL31, RPL34, RPL35A,
RPL37, RPL38, RPL5, RPL7, RPS23, RPS27L, RPS3A, RRAS2, RRM1, RRP15, RSL24D1, RWDD4, RXYLT1, SCOC, SDC2, SELENOK, SEM1, SERP1, SET, SLC16A9, SLC1A3, SLC25A33, SLC7A2, SMIM30, SMN2,
SNAP23, SNRNP48, SNRPE, SNX4, SNX6, SPAST, SPCS3, SRSF3, STK26, STYX, SVIP, TBC1D23, TFB2M, THUMPD2, TIMMDC1, TIPIN, TLCD4, TM9SF2, TMA16, TMCO1, TMED2, TMED5, TMEM126B, TMEM14A, TMEM38B,
TMEM41B, TMEM70, TMPO, TMX1, TPRKB, TRMT10C, TRMT13, TRUB1, TSPAN13, UBE2D1, UBE2E1, UBE2W, VAPA, VBP1, VTA1, WDR74, YES1, YIPF4, ZMPSTE24, ZNF121, ZNF267, ZNF639, ZNRF2, ZWILCH, ZYG11B
